Organism: Homo sapiens
Source: Harmonizome dataset CMAP Signatures of Differentially Expressed Genes for Small Molecules
Set type: small molecule perturbation
Association: gene-small molecule associations by differential expression of gene following small molecule perturbation
Measurement: gene expression by microarray

Increased expression (98):
- ABCA5 (ATP binding cassette subfamily A member 5)
- ADAM17 (ADAM metallopeptidase domain 17)
- ADGRE5 (adhesion G protein-coupled receptor E5)
- AGAP2 (ArfGAP with GTPase domain, ankyrin repeat and PH domain 2)
- ARHGAP33 (Rho GTPase activating protein 33)
- ASNS (asparagine synthetase (glutamine-hydrolyzing))
- ATF3 (activating transcription factor 3)
- BLZF1 (basic leucine zipper nuclear factor 1)
- BRD4 (bromodomain containing 4)
- C8A (complement C8 alpha chain)
- CCNG2 (cyclin G2)
- CCPG1 (cell cycle progression 1)
- CDC42EP1 (CDC42 effector protein 1)
- CHAC1 (ChaC glutathione specific gamma-glutamylcyclotransferase 1)
- CHD3 (chromodomain helicase DNA binding protein 3)
- CLIC2 (CLIC family member 2)
- CRELD1 (CRELD disulfide isomerase 1)
- CSTA (cystatin A)
- CUL7 (cullin 7)
- DDIT3 (DNA damage inducible transcript 3)
- DDIT4 (DNA damage inducible transcript 4)
- DDX60 (DExD/H-box helicase 60)
- EDAR (ectodysplasin A receptor)
- EHD1 (EH domain containing 1)
- ETS2 (ETS proto-oncogene 2, transcription factor)
- FBXO11 (F-box protein 11)
- FRMD4B (FERM domain containing 4B)
- FZR1 (fizzy and cell division cycle 20 related 1)
- GABRA2 (gamma-aminobutyric acid type A receptor subunit alpha2)
- GADD45A (growth arrest and DNA damage inducible alpha)
- GAST (gastrin)
- GRSF1 (G-rich RNA sequence binding factor 1)
- HAMP (hepcidin antimicrobial peptide)
- HMOX1 (heme oxygenase 1)
- HSF1 (heat shock transcription factor 1)
- ICAM1 (intercellular adhesion molecule 1)
- IFT38 (intraflagellar transport 38)
- INHBE (inhibin subunit beta E)
- INTS7 (integrator complex subunit 7)
- ISG20 (interferon stimulated exonuclease gene 20)
- ITGA5 (integrin subunit alpha 5)
- JUNB (JunB proto-oncogene, AP-1 transcription factor subunit)
- LARP6 (La ribonucleoprotein 6, translational regulator)
- LILRA1 (leukocyte immunoglobulin like receptor A1)
- MAFF (MAF bZIP transcription factor F)
- MAP1B (microtubule associated protein 1B)
- MAP2K5 (mitogen-activated protein kinase kinase 5)
- MBNL2 (muscleblind like splicing regulator 2)
- MCM3AP (minichromosome maintenance complex component 3 associated protein)
- MIP (major intrinsic protein of lens fiber)
- MMP15 (matrix metallopeptidase 15)
- MXD4 (MAX dimerization protein 4)
- NASP (nuclear autoantigenic sperm protein)
- NDE1 (nudE neurodevelopment protein 1)
- NDN (necdin, MAGE family member)
- NEB (nebulin)
- NFIL3 (nuclear factor, interleukin 3 regulated)
- NPIPB15 (nuclear pore complex interacting protein family member B15)
- NR2C1 (nuclear receptor subfamily 2 group C member 1)
- NUPR1 (nuclear protein 1, transcriptional regulator)
- OASL (2'-5'-oligoadenylate synthetase like)
- OR10H1 (olfactory receptor family 10 subfamily H member 1)
- PAIP2B (poly(A) binding protein interacting protein 2B)
- PDGFB (platelet derived growth factor subunit B)
- PHF3 (PHD finger protein 3)
- PIK3R5 (phosphoinositide-3-kinase regulatory subunit 5)
- PLAGL1 (PLAG1 like zinc finger 1)
- PMAIP1 (phorbol-12-myristate-13-acetate-induced protein 1)
- POLR2J4 (RNA polymerase II subunit J4 (pseudogene))
- POM121 (POM121 transmembrane nucleoporin)
- PPP1R15A (protein phosphatase 1 regulatory subunit 15A)
- PPP4R3A (protein phosphatase 4 regulatory subunit 3A)
- PRKCA (protein kinase C alpha)
- PTCH1 (patched 1)
- PTPN11 (protein tyrosine phosphatase non-receptor type 11)
- RAB40A (RAB40A, member RAS oncogene family)
- RIGI (RNA sensor RIG-I)
- RMND5A (required for meiotic nuclear division 5 homolog A)
- RPGR (retinitis pigmentosa GTPase regulator)
- RUFY2 (RUN and FYVE domain containing 2)
- SAMD9 (sterile alpha motif domain containing 9)
- SAV1 (salvador family WW domain containing protein 1)
- SCAMP1 (secretory carrier membrane protein 1)
- SCGB2A2 (secretoglobin family 2A member 2)
- SH2B3 (SH2B adaptor protein 3)
- SLC2A6 (solute carrier family 2 member 6)
- SLC7A1 (solute carrier family 7 member 1)
- SLC7A11 (solute carrier family 7 member 11)
- SLC7A8 (solute carrier family 7 member 8)
- SPRR1A (small proline rich protein 1A)
- SPTLC3 (serine palmitoyltransferase long chain base subunit 3)
- ST3GAL5 (ST3 beta-galactoside alpha-2,3-sialyltransferase 5)
- TCP11 (t-complex 11)
- TNFAIP3 (TNF alpha induced protein 3)
- TRIB3 (tribbles pseudokinase 3)
- USP34 (ubiquitin specific peptidase 34)
- VEGFA (vascular endothelial growth factor A)
- ZNF407 (zinc finger protein 407)

Decreased expression (99):
- ADGRA3 (adhesion G protein-coupled receptor A3)
- AGO1 (argonaute RISC component 1)
- ALDH1B1 (aldehyde dehydrogenase 1 family member B1)
- ANKRD28 (ankyrin repeat domain 28)
- ARHGEF16 (Rho guanine nucleotide exchange factor 16)
- ARHGEF5 (Rho guanine nucleotide exchange factor 5)
- ASB6 (ankyrin repeat and SOCS box containing 6)
- ASPHD1 (aspartate beta-hydroxylase domain containing 1)
- ATAD5 (ATPase family AAA domain containing 5)
- B3GNT1
- C1orf115 (chromosome 1 open reading frame 115)
- C1orf35 (chromosome 1 open reading frame 35)
- C9orf40 (chromosome 9 open reading frame 40)
- CABYR (calcium binding tyrosine phosphorylation regulated)
- CCDC15 (coiled-coil domain containing 15)
- CCDC88C (coiled-coil and HOOK domain protein 88C)
- CENPC (centromere protein C)
- COL4A5 (collagen type IV alpha 5 chain)
- COX16 (cytochrome c oxidase assembly factor COX16)
- DLEU2 (deleted in lymphocytic leukemia 2)
- DUSP5 (dual specificity phosphatase 5)
- DYNC2H1 (dynein cytoplasmic 2 heavy chain 1)
- EFNA3 (ephrin A3)
- FCHO1 (FCH and mu domain containing endocytic adaptor 1)
- FHOD1 (formin homology 2 domain containing 1)
- FRS2 (fibroblast growth factor receptor substrate 2)
- GALK1 (galactokinase 1)
- GHR (growth hormone receptor)
- GJA1 (gap junction protein alpha 1)
- GLCE (glucuronic acid epimerase)
- HSD17B1 (hydroxysteroid 17-beta dehydrogenase 1)
- HSPA2 (heat shock protein family A (Hsp70) member 2)
- INCENP (inner centromere protein)
- INPP5E (inositol polyphosphate-5-phosphatase E)
- IQSEC2 (IQ motif and Sec7 domain ArfGEF 2)
- IREB2 (iron responsive element binding protein 2)
- IRF2BP1 (interferon regulatory factor 2 binding protein 1)
- ITPRID2 (ITPR interacting domain containing 2)
- KLHL26 (kelch like family member 26)
- LIN7B (lin-7 cell polarity scaffold B)
- LINC00115 (long independently transcribed non-coding RNA 115)
- LOC390998
- LPCAT3 (lysophosphatidylcholine acyltransferase 3)
- LRP3 (LDL receptor related protein 3)
- LRRC61 (leucine rich repeat containing 61)
- LYPD1 (LY6/PLAUR domain containing 1)
- MANEA (mannosidase endo-alpha)
- MBOAT2 (membrane bound glycerophospholipid O-acyltransferase 2)
- MICALL2 (MICAL like 2)
- MLYCD (malonyl-CoA decarboxylase)
- MNS1 (meiosis specific nuclear structural 1)
- MNX1 (motor neuron and pancreas homeobox 1)
- MRM1 (mitochondrial rRNA methyltransferase 1)
- MTHFSD (methenyltetrahydrofolate synthetase domain containing)
- MYO1D (myosin ID)
- NES (nestin)
- NHEJ1 (non-homologous end joining factor 1)
- NPY1R (neuropeptide Y receptor Y1)
- PBLD (phenazine biosynthesis like protein domain containing)
- PCDHA6 (protocadherin alpha 6)
- PCDHB3 (protocadherin beta 3)
- PGP (phosphoglycolate phosphatase)
- PHLPP1 (PH domain and leucine rich repeat protein phosphatase 1)
- PIBF1 (progesterone immunomodulatory binding factor 1)
- POLR1B (RNA polymerase I subunit B)
- POLR2J2 (RNA polymerase II subunit J2)
- PPP1R3C (protein phosphatase 1 regulatory subunit 3C)
- PPP4R3B (protein phosphatase 4 regulatory subunit 3B)
- PRKX (protein kinase cAMP-dependent X-linked catalytic subunit)
- PROCR (protein C receptor)
- PTDSS2 (phosphatidylserine synthase 2)
- RAD51AP1 (RAD51 associated protein 1)
- RAPGEFL1 (Rap guanine nucleotide exchange factor like 1)
- RCOR3 (REST corepressor 3)
- RGS19 (regulator of G protein signaling 19)
- RHOB (ras homolog family member B)
- SACS (sacsin molecular chaperone)
- SREBF1 (sterol regulatory element binding transcription factor 1)
- STAG3 (STAG3 cohesin complex component)
- STARD13 (StAR related lipid transfer domain containing 13)
- TBC1D12 (TBC1 domain family member 12)
- TEAD3 (TEA domain transcription factor 3)
- TMEM62 (transmembrane protein 62)
- TRIM5 (tripartite motif containing 5)
- TRMT2A (tRNA methyltransferase 2A)
- TRPM4 (transient receptor potential cation channel subfamily M member 4)
- TTI2 (TELO2 interacting protein 2)
- TUBA3C (tubulin alpha 3c)
- URGCP (upregulator of cell proliferation)
- VPS39 (VPS39 subunit of HOPS complex)
- VWA1 (von Willebrand factor A domain containing 1)
- XPNPEP3 (X-prolyl aminopeptidase 3)
- XYLT2 (xylosyltransferase 2)
- ZCWPW1 (zinc finger CW-type and PWWP domain containing 1)
- ZNF219 (zinc finger protein 219)
- ZNF654 (zinc finger protein 654)
- ZNF668 (zinc finger protein 668)
- ZNF675 (zinc finger protein 675)
- ZNF8 (zinc finger protein 8)

Gene set: naftifine-7032
